BRD-K89338336
Homo sapiens, Harmonizome dataset LINCS L1000 CMAP Chemical Perturbation Consensus Signatures

Set type: small molecule perturbation
Association: gene-small molecule associations by differential expression of gene following small molecule perturbation
Measurement: gene expression by L1000 assay

Increased expression (229):
RPS15A FRK COL1A2 WNT5A TPM1 PDZRN3 COL3A1 RPS3A ADAM8 CEL COL1A1 NSUN7 SPATA6L ACAP2 PIWIL1 HMGN4 CTSL ECT2 CNTN5 PDGFC ISLR RPL22 UNC5C SNX2 TCF4
COL6A2 NR0B1 UFSP2 ATF5 HSD17B11 CCDC144A MMP20 KRTAP2-4 PAX4 GTPBP2 NDUFA6 ACKR4 AQP9 TSN ECI1 DCN SNAI2 CFAP43 CCDC121 BAIAP2L2 MMP1 ADAM9 IFT56 UBQLN2 LMF1
SYCP2 PLAAT1 SGCD COL6A3 FBXO4 RPGRIP1L PHKB IL1A HPF1 RAB25 CCN4 EOLA2-DT PTPRF MOCOS COL15A1 IFT70A DPM3 SLC4A1AP ARFIP1 COPS4 NUP42 HEPH CCL7 CLDN4 TMEM97
VEGFC CA1 FKBP9 PPP1R2 CFH EBNA1BP2 CLEC7A RFC4 ZBTB6 STAMBP MANSC1 GP6 RNPS1 SLC11A1 FAM186A CEMIP ENOX2 CCL8 OR7E24 CFD RAB3GAP1 ARL15 TAX1BP1 FAM66D ZNF287
MMP2 CAMSAP2 FOXA1 SEC22A SOX30 DSP CXCL3 NID2 DYNC2LI1 DTWD1 CLEC4E PBX1 PSMC6 LCOR MARCHF1 RAC1 GNGT1 COL11A1 ECM2 HRH4 ATP13A3 PTPRR CXCL13 NUP50 ARHGAP25
RHOQ GNL2 CYP39A1 FRG1 LUM ADAMTS6 FAM20B TOM1L1 TUBA1A IRF2 TLR6 MATCAP2 TWF1 ZNF80 IL1R1 CYLC1 CBX3 ASTE1 THBS2 RIMS1 SNX13 BCHE PHF14 SRBD1 KIN
SMC4 GTPBP10 GAS1 TASP1 PTHLH EYA1 DNALI1 CYLC2 ZNF12 KRT34 FAM204A ZBED5 TXNRD3 ZWINT FCGR2A TLR5 UAP1 EHHADH ADAM12 PLA2G12A LRCH3 GNPDA1 RBMX2 MLF1 CSN2
LAMA4 FAM149B1 PEX11A AKR7A2 POM121L9P PRRX1 NMBR PCDHB8 GAGE1 BTN1A1 CSN1S1 ETAA1 SEMA3C SNW1 UBA7 OR1E1 PTGS2 MC2R FGF7 MSH6 NDUFB2-AS1 MBNL1 CHRNB4 HFE CLSPN
PGRMC1 H1-10 OLFML1 MC3R FGF12 ICA1 PTPN13 COL8A2 MAP4K3 BTN3A2 GNPTAB AEBP1 TPST1 TOMM70 TMEM134 RRP15 BLZF1 NHLRC2 HOXD11 IFI16 DDHD2 MFAP5 LRRC49 PPEF2 DMP1
ABI3BP FILIP1L BTG4 KIF26B

Decreased expression (303):
B3GNT4, RPL13, DNAJA4, NMRK2, GNG3, RPS29, MCC, RPL18, AURKC, ACTL6B, SLC22A8, FOXH1, FAU, WNT10B, SPTBN1, EIF2S3, MFNG, GRIK5, OSBPL9, ADPRH, CRYAA, CHRNB1, RPSA, KCNAB3, NKX2-5,
RPLP1, NPHS1, ZFTRAF1, GJD2, RPS14P3, DCAKD, WDR1, APOE, CASR, RPL29, ARFIP2, EIF5A, RHOH, SLC22A14, RPS23, CARD8, TOM1L2, NOCT, TSPY1, GREB1L, UAP1L1, SYT2, ADRA2B, CCL22, ABCB1,
RPL14, IZUMO4, KCNQ3, TAF6L, POU5F1B, CPAP, ATP13A2, DOLPP1, NUTF2, DHRS12, TADA3, ADAM20, FGF6, CHD7, EPHA4, RUVBL2, CSDC2, EIF3K, GNAO1, TLL2, ART1, AMBRA1, ALAD, LHX6, WDR4,
NDUFS8, CUBN, AGPAT5, PLP1, THRAP3, SEPTIN4, SEMA3G, NDRG4, BRPF1, FZD9, HNRNPL, ARID3B, NPAP1, SLC17A9, IFRD2, TRAK1, RPL32, FOXL1, KL, GLI1, PRMT1, TAC3, SOD1, SLC25A3, FGF1,
EVL, SLC22A6, MT4, SLC66A1, UBE2M, RPN2, ECE2, CDH6, SLC7A1, ERN2, ZNF669, AKR1B1, KIF21B, TUBB4B, CYBA, MLEC, CRLF1, LINC01260, MYBPC3, DBNDD1, TSPAN12, STOM, GBX1, MAP3K10, SHMT1,
TPX2, NECAB2, PIN1P1, DDX25, HRH2, ZNF335, HEYL, ACP6, ABR, PKD2L1, FEV, RLBP1, FNDC4, NHLH2, USP19, RAC2, GJB4, UNC45A, SULT4A1, GAP43, RPL27A, AQP7, TEX13B, DNAH3, CCKBR,
WNT8B, GPX4, AKAP6, LZTS3, UBTD1, NPHS2, STARD13, PPP1R16B, TNK1, CAMK2A, IMPDH2, RPL7, C1QBP, NDC1, THEMIS2, ATP5MC3, N4BP3, RPRM, SLC8A2, TYRO3, OPRK1, RFX2, HLA-DOA, TESC, SARDH,
TAS2R7, SNAI1, SLC6A13, CHRND, SSBP3, RPS8, ORC1, CNNM2, GFRA3, NAA16, LAPTM5, KIR3DL3, RPLP2, HSPD1, RPL11, TMEM59L, PPP2R1A, PIP4K2A, SLC1A2, CYC1, WAS, GLUD2, POU5F1P3, PPP2R2B, CAPG,
PYY2, EEF2, BICRA, PABPC3, COPG1, THOP1, ZC3H7B, TNIK, KDELR1, KCNS1, PRRG2, RPL31, APOC1, AP1S2, LIPE, TNFSF11, ZNF250, EEF1B2, CNIH3, RPS28, DOC2A, CAPN5, ALDH2, VILL, ENTPD6,
CACTIN, OASL, MPDU1, PRMT5, AQP4, FUT3, SLC29A3, UMOD, ME3, MAPRE2, KLF12, MAPK8, BBLN, RPL7A, TUBB3, MDN1, MOCS3, FTO, PGC, BOK, SCAMP2, CDK6, LENEP, SLC13A3, GHITM,
GPI, ATF7, ACKR2, ABCG4, ADAMTS13, SIGLEC5, LIMK1, SLC5A5, LSM12, LAS1L, ALS2CL, BSG, AURKB, TERT, OXA1L, PIP4K2B, EPAS1, TACR3, FAM222B, TOMM22, PGLYRP4, KRT76, C21orf91, FABP5, HOXA3,
RND1, MC1R, GPR52, DOK3, DNM1, GPR137, OCA2, NT5DC2, COPE, CDK18, PPA1, EBF2, UCP3, NEUROD6, ZNF16, INO80D, SMU1, E2F8, CDH12, ARRB1, POLR2J, TMEM160, VRK3, KLK14, RPL19,
TNFRSF10C, PLEKHJ1, ST6GALNAC4
